Gene set: CP21R7_NCI-H596
Species: Homo sapiens
Database: Harmonizome dataset Tahoe Therapeutics Tahoe 100M Perturbation Atlas
Description: CP21R7 perturbation in NCI-H596 cell line (Tahoe Therapeutics)
Set type: drug perturbation
Association: gene-drug perturbation associations by differential expression of gene following drug perturbation
Measurement: gene expression by RNA-seq

Increased expression (73):
- FN1 (fibronectin 1)
- IGFBP5 (insulin like growth factor binding protein 5)
- GPC6 (glypican 6)
- IMMP2L (inner mitochondrial membrane peptidase subunit 2)
- ENO1 (enolase 1)
- ITGB1 (integrin subunit beta 1)
- PGK1 (phosphoglycerate kinase 1)
- ASPH (aspartate beta-hydroxylase)
- PKM (pyruvate kinase M1/2)
- SBF2 (SET binding factor 2)
- HSP90AB1 (heat shock protein 90 alpha family class B member 1)
- COL5A2 (collagen type V alpha 2 chain)
- ATP2B1 (ATPase plasma membrane Ca2+ transporting 1)
- FTL (ferritin light chain)
- LDHA (lactate dehydrogenase A)
- HERC4 (HECT and RLD domain containing E3 ubiquitin protein ligase 4)
- MKLN1 (muskelin 1)
- EEF2 (eukaryotic translation elongation factor 2)
- NPAS2 (neuronal PAS domain protein 2)
- LMO7 (LIM domain 7)
- CTNNA1 (catenin alpha 1)
- MAML3 (mastermind like transcriptional coactivator 3)
- PALM2AKAP2 (PALM2 and AKAP2 fusion)
- PDE10A (phosphodiesterase 10A)
- POTEF (POTE ankyrin domain family member F)
- NSMCE2 (NSE2 SUMO ligase component of SMC5/6 complex)
- NALF1 (NALCN channel auxiliary factor 1)
- KDM5B (lysine demethylase 5B)
- SMYD3 (SET and MYND domain containing 3)
- EZR (ezrin)
- ZFAND3 (zinc finger AN1-type containing 3)
- B2M (beta-2-microglobulin)
- PHLDA1 (pleckstrin homology like domain family A member 1)
- DSCAM (DS cell adhesion molecule)
- AGAP1 (ArfGAP with GTPase domain, ankyrin repeat and PH domain 1)
- PSD3 (pleckstrin and Sec7 domain containing 3)
- TXNRD1 (thioredoxin reductase 1)
- PLEKHA5 (pleckstrin homology domain containing A5)
- VCL (vinculin)
- RPS3 (ribosomal protein S3)
- MBNL1 (muscleblind like splicing regulator 1)
- MON2 (MON2 regulator of endosome-to-Golgi trafficking)
- HNRNPA2B1 (heterogeneous nuclear ribonucleoprotein A2/B1)
- ACTG1 (actin gamma 1)
- LPP (LIM domain containing preferred translocation partner in lipoma)
- IGF2 (insulin like growth factor 2)
- MEF2A (myocyte enhancer factor 2A)
- RPS12 (ribosomal protein S12)
- FNDC3A (fibronectin type III domain containing 3A)
- SRPK2 (SRSF protein kinase 2)
- ATXN1 (ataxin 1)
- YWHAZ (tyrosine 3-monooxygenase/tryptophan 5-monooxygenase activation protein zeta)
- SPAG9 (sperm associated antigen 9)
- RABGEF1 (RAB guanine nucleotide exchange factor 1)
- GMDS (GDP-mannose 4,6-dehydratase)
- PTPRK (protein tyrosine phosphatase receptor type K)
- IGFBP3 (insulin like growth factor binding protein 3)
- KMT2E (lysine methyltransferase 2E (inactive))
- RBPJ (recombination signal binding protein for immunoglobulin kappa J region)
- OGA (O-GlcNAcase)
- MYOF (myoferlin)
- PITPNC1 (phosphatidylinositol transfer protein cytoplasmic 1)
- RPS4X (ribosomal protein S4 X-linked)
- DOCK5 (dedicator of cytokinesis 5)
- MBD5 (methyl-CpG binding domain protein 5)
- TPM4 (tropomyosin 4)
- JMJD1C (jumonji domain containing 1C)
- DST (dystonin)
- RPL35A (ribosomal protein L35a)
- RPL26 (ribosomal protein L26)
- YWHAG (tyrosine 3-monooxygenase/tryptophan 5-monooxygenase activation protein gamma)
- SLC7A11 (solute carrier family 7 member 11)
- PRELID2 (PRELI domain containing 2)

Decreased expression (90):
- TPT1 (tumor protein, translationally-controlled 1)
- ALCAM (activated leukocyte cell adhesion molecule)
- ZC3HAV1 (zinc finger CCCH-type containing, antiviral 1)
- GAPDH (glyceraldehyde-3-phosphate dehydrogenase)
- VIM (vimentin)
- MAP4K4 (mitogen-activated protein kinase kinase kinase kinase 4)
- CDH13 (cadherin 13)
- CANX (calnexin)
- TMSB10 (thymosin beta 10)
- HNRNPC (heterogeneous nuclear ribonucleoprotein C)
- PDE3A (phosphodiesterase 3A)
- HMGA2 (high mobility group AT-hook 2)
- GPRC5A (G protein-coupled receptor class C group 5 member A)
- KMT2C (lysine methyltransferase 2C)
- ERO1A (endoplasmic reticulum oxidoreductase 1 alpha)
- SLTM (SAFB like transcription modulator)
- NBEAL1 (neurobeachin like 1)
- PLCB1 (phospholipase C beta 1)
- ERC2 (ELKS/RAB6-interacting/CAST family member 2)
- MYO1E (myosin IE)
- PDE4D (phosphodiesterase 4D)
- P4HA1 (prolyl 4-hydroxylase subunit alpha 1)
- PRKD3 (protein kinase D3)
- EIF1 (eukaryotic translation initiation factor 1)
- LAMA4 (laminin subunit alpha 4)
- GRB10 (growth factor receptor bound protein 10)
- SAMD4A (sterile alpha motif domain containing 4A)
- TTC3 (tetratricopeptide repeat domain 3)
- ERRFI1 (ERBB receptor feedback inhibitor 1)
- HSPA9 (heat shock protein family A (Hsp70) member 9)
- EGFR (epidermal growth factor receptor)
- TRIO (trio Rho guanine nucleotide exchange factor)
- AKAP13 (A-kinase anchoring protein 13)
- HSP90B1 (heat shock protein 90 beta family member 1)
- PRKCA (protein kinase C alpha)
- THSD4 (thrombospondin type 1 domain containing 4)
- GBE1 (1,4-alpha-glucan branching enzyme 1)
- TAX1BP1 (Tax1 binding protein 1)
- EFNA5 (ephrin A5)
- RORA (RAR related orphan receptor A)
- SRGAP1 (SLIT-ROBO Rho GTPase activating protein 1)
- PARD3 (par-3 family cell polarity regulator)
- TAS2R14 (taste 2 receptor member 14)
- SLC2A13 (solute carrier family 2 member 13)
- DOCK4 (dedicator of cytokinesis 4)
- APP (amyloid beta precursor protein)
- ZBTB20 (zinc finger and BTB domain containing 20)
- MARCHF7 (membrane associated ring-CH-type finger 7)
- CD55 (CD55 molecule (Cromer blood group))
- FLNB (filamin B)
- HSP90AA1 (heat shock protein 90 alpha family class A member 1)
- PDLIM5 (PDZ and LIM domain 5)
- ANXA2 (annexin A2)
- TCF12 (transcription factor 12)
- DCBLD2 (discoidin, CUB and LCCL domain containing 2)
- SETD5 (SET domain containing 5)
- RPL31 (ribosomal protein L31)
- TAF15 (TATA-box binding protein associated factor 15)
- ESYT2 (extended synaptotagmin 2)
- SMAD3 (SMAD family member 3)
- NUFIP2 (nuclear FMR1 interacting protein 2)
- KCNMA1 (potassium calcium-activated channel subfamily M alpha 1)
- PRRC2C (proline rich coiled-coil 2C)
- KDM2A (lysine demethylase 2A)
- AKAP12 (A-kinase anchoring protein 12)
- BBX (BBX high mobility group box domain containing)
- SNX9 (sorting nexin 9)
- PTMA (prothymosin alpha)
- SHANK2 (SH3 and multiple ankyrin repeat domains 2)
- HNRNPU (heterogeneous nuclear ribonucleoprotein U)
- SEC31A (SEC31 homolog A, COPII component)
- HNRNPD (heterogeneous nuclear ribonucleoprotein D)
- SEMA3A (semaphorin 3A)
- ATP9B (ATPase phospholipid transporting 9B)
- RPS6 (ribosomal protein S6)
- AOPEP (aminopeptidase O (putative))
- RIGI (RNA sensor RIG-I)
- NDRG1 (N-myc downstream regulated 1)
- COL8A1 (collagen type VIII alpha 1 chain)
- PTK2 (protein tyrosine kinase 2)
- LAMB3 (laminin subunit beta 3)
- FNDC3B (fibronectin type III domain containing 3B)
- RUNX1 (RUNX family transcription factor 1)
- ABL2 (ABL proto-oncogene 2, non-receptor tyrosine kinase)
- BRIP1 (BRCA1 interacting DNA helicase 1)
- EXT1 (exostosin glycosyltransferase 1)
- PABPC1 (poly(A) binding protein cytoplasmic 1)
- CHD9 (chromodomain helicase DNA binding protein 9)
- ATP1B1 (ATPase Na+/K+ transporting subunit beta 1)
- ITGA2 (integrin subunit alpha 2)
